CRCGN012_HEPG2_24H:B22
Homo sapiens, Harmonizome dataset Carcinogenome Chemical Perturbation Carcinogenicity Signatures

4,4'-oxydianiline 5.05 um perturbation at 24 h in HEPG2 (Carcinogenome)

Set type: small molecule perturbation
Association: gene-small molecule perturbation associations by differential expression of gene following small molecule perturbation
Measurement: gene expression by L1000 assay

Increased expression (24):
INPP4B IKBKE LCN2 CLPX POLE2 ABHD6 GPER1 AMDHD2 CCNF CCDC92 CYCS LPAR2 ADRB2 CHN1 DRAP1 CIAO3 DYNLT3 CDPF1 SKIC2 BACE2 NEDD4 CEP57 PIK3C2B GRWD1

Decreased expression (15):
PCNA CNDP2 HERPUD1 NISCH CCDC86 LDHD TRIB3 HMG20B CCNB1 EIF5 PFKFB3 BPGM GOLT1B FIS1 STON1
